Enhanced Yb1 Epha2 Sunitinib GSE151336 1
Homo sapiens, Enrichr library RNAseq Automatic GEO Signatures Human

Study: GSE151336
Set type: genes differentially expressed between conditions of a GEO RNA-seq study

Up-regulated or higher (250):
CTNNAL1, PCK2, CEBPG, AC240274.1, NRCAM, ETV5, GART, MARS1, WNK1, FJX1, DYSF, SSRP1, MKKS, AK5, ITGB5, SCRIB, PLCE1, MICAL2, C1QBP, DDX21, DDAH1, AFF3, ATF3, CDH13, F2RL1,
CHRDL1, PTGES3, HSPA9, TGFA, IL11, DPP9, SH2B3, SMG1, TRNP1, TJP1, TIMM50, SPDL1, SYT13, MRPL24, RANGAP1, HEY1, COL6A3, PLAC8, FLG, PSMD2, EREG, SLC35F2, GPX1, EIF4E, MATN2,
KRT80, MCAM, EIF5A, PPRC1, MCM8, CHD1L, AMPH, RASA3, GTPBP2, IFRD1, MMADHC, NSMAF, NAA10, SERPINE1, STC2, DOP1B, PCGF5, LRRN4, ASAP1, KLHDC7A, TUBA4A, N4BP3, DENR, TIMP2, NQO1,
FLNC, NOP56, FH, CCT6A, PDCD11, RIPK4, ITGA6, UPP1, AMOTL1, ITPRIPL2, CTPS1, GJB2, ARF4, KRT79, ANGPTL4, PFN1, DKK3, RP11-468E2.2, OSBPL6, KRT81, VGF, SLC7A5, OTUB2, SYNCRIP, PLCB4,
NT5E, PCSK9, CCT7, IRAK1, CDC42EP3, SLC26A2, DUSP5, CYC1, SLC2A1, HMGA2, NDST1, TUBB3, PEA15, CPSF2, SRSF1, HMGA1, TNPO1, PSAT1, HSD3B7, AXL, GNPNAT1, F3, RUVBL1, NIBAN1, PHLDA1,
ATP5F1B, SCARA3, WSCD1, ZNF621, FAH, CACYBP, LMCD1, PRKDC, ATAD3A, PFDN2, NOLC1, KPNB1, AQP1, MT1E, AMIGO2, IARS1, CCT3, TNFRSF12A, C5orf22, COL7A1, IGFBP1, NAA15, TOMM34, NUCLEOLIN, DAG1,
ECE1, UBE2S, TNC, PAPPA2, NPM1, CNBP, MAP3K14, CAB39, DRAP1, ARHGEF2, HACD3, BCAT1, HSPD1, RFWD3, ARNT2, FARSB, CSE1L, PLXNA2, SEMA7A, MRPS10, AFAP1L1, UBASH3B, ELFN2, PALM2AKAP2, PA2G4,
CHRAC1, RASA1, CSRNP1, CHML, KPNA4, TUBG1, PODXL, RAP1GDS1, SH3BGRL3, GPRIN1, ABLIM3, ERRFI1, MOB3A, PSPH, COL9A2, SET, NUP188, UCHL1, E2F7, SPHK1, PDGFB, HYCC1, RNF187, TSEN15, AZIN1,
CRLS1, COL6A2, BZW1, LCP1, STRBP, TFRC, PORCN, MTHFD2, GLUD1, TRA2B, HSP90AA1, CDK15, SLCO4A1, FLNA, CARD10, SLC20A1, AKIRIN1, USP1, MT1X, FGFR1, XPOT, FSTL3, MICALL1, FLNB, ENOPH1,
YWHAZ, ANKRD33B, WARS1, HNRNPAB, SRPX, COTL1, UQCRC1, INHBB, WFS1, IPO13, FOSL1, MAP1B, GNG4, PMEPA1, NBPF1, AARS1, GFRA1, PYGB, ROCK2, EIF6, MEGF6, KIF26B, PLLP, TPI1, ANXA5

Down-regulated or lower (250):
TNS3, LAMC1, CP, CSF1, RNF128, CALM3, SEMA5B, DENND11, IRF2BPL, C1RL, MGST1, RPS6, TRAM1, UBC, TMEM37, ELF3, TCN2, IFI16, PLK2, PTGFRN, G0S2, ID1, ARL4C, FTH1, MMP2,
MMP14, ABCC3, BHLHE41, HERPUD1, CPE, SH3BP2, KCTD3, VCAM1, DHRS3, CA12, ADM, PRKAG2, DDIT4, ZFP36, AQP9, SIRPA, GBP1, SLC6A6, ARRDC3, MMP7, BCL3, SDK1, ACO1, CLU, PAPSS2,
LAMA5, BIRC3, VEGFA, MTRNR2L12, RHOB, CXCL5, PLOD2, JUN, TFPI2, ANXA4, NRP1, LGALS3, BCAM, CTHRC1, ITM2B, SLC25A6, FGB, NFKBIA, FOSB, MAGED1, EIF3L, CHD3, LBP, PLEKHA5, TMEM123,
FXYD2, IER2, INSIG1, EEF2, CYB5R3, EGR1, IER3, A4GALT, ARPC1A, NR1H4, C4B, CFH, ZMYND8, SLC39A14, RRAGA, CITED2, ENPEP, CTSA, PTGR1, B2M, C1R, SOX4, SOD2, TNFAIP3, TXNIP,
SLC25A37, ZFP36L1, EIF4EBP2, NPC1, ATP2B4, C3, SCD, HLA-A, RELN, ABCA2, NNMT, KCNJ16, ICAM1, TNFSF10, PAPLN, B4GALT1, LAPTM4B, OGT, SPP1, C4A, MMP24OS, AKR1C3, MTRNR2L1, DPP4, CCN2,
RPLP0, SGPP2, CDH6, UGT1A6, FOXQ1, SOCS3, BEST1, SPARC, PSAP, CCNL1, FOS, MAPK3, RNF144B, PERP, HLA-B, RPL18A, HIF1A, CMTM4, TMBIM6, CXCL1, LOX, SIPA1L2, NT5DC2, CCNG1, MAL2,
MIDEAS, MAF, CCDC183, JUNB, ACSL4, TNFAIP2, FCAMR, EPHX1, HCFC1R1, SAA1, STAT1, DOC2A, DBI, MSMO1, ZC3H12A, UGCG, SERPINA1, B4GALT5, SLC4A4, WTAP, AHCYL1, TSC22D3, TNFRSF10D, YBX1, LACTB2,
OS9, CXCL8, YBX3, MCL1, SAT1, GRN, RSRP1, AMACR, COL27A1, ZFAND5, CD24, TRIB2, ALDH1A1, MAPK8IP3, CTNND1, XBP1, ATP1B1, RPL4, TPCN1, HLA-C, KIF12, RPL27A, MT-ND6, PGM1, PABPC1,
LPIN3, BCL6, ITIH5, MIDN, RPL13, PTN, SLC7A7, LPCAT1, ARF1, CEMIP2, MT-CO1, C1S, VMP1, CCDC71L, CEBPD, LDLR, APP, CNN3, HIPK2, EIF4B, DEPP1, CSDE1, FKBP9, SREBF2, MSN,
BDKRB2, MT-ND5, SORCS2, TAPBP, HSPA5, MTRNR2L8, IMPA2, RNASET2, NFKBIZ, LTBR, GPR107, CA2, GBP2, MT-CO2, NID2, CFI, PDZK1IP1, PLPP3, TFPI, NAMPT, PTGS2, TGFBI, TNIP1, AKR1B1, FGG
